Organism: Homo sapiens
Source: Harmonizome dataset CMAP Signatures of Differentially Expressed Genes for Small Molecules
Set type: small molecule perturbation
Association: gene-small molecule associations by differential expression of gene following small molecule perturbation
Measurement: gene expression by microarray

Increased expression (99):
SAT1, GPR3, IL11, ELOVL5, LIPG, GABARAPL1, SGSM3, GSTCD, PDZD2, ZER1, ZNF614, HSPA4L, PLEKHM1, AHNAK, TP53I11, SSBP1, CDH6, FLJ22184, HSPB1, CTH, CNTNAP3B, ZEB1, HSPA1A, EDN1, SHMT1,
PDCD4, PCDHGB6, CEP295, DMBT1, PDE4D, DYNC1LI2, TBC1D22A, IL12A, ECE1, N4BP1, GPR107, HIBCH, RAP1GAP, DHRS9, CLCN4, P4HA2, ATF7IP2, IKZF5, PLAA, CSGALNACT1, HSPA6, TXK, ZNF821, HSPH1, NF1,
ALOXE3, SERPINH1, ATP11A, WWP2, OR12D3, RBFOX1, ALDH3B1, REM1, HNRNPD, FKBP4, KCTD14, ORC5, RPL10, SEMA3F, BICD1, RFPL2, CD79A, RUNX1, ENOX2, CHRNA5, LAMB4, ULK2, DNPEP, HDLBP, P2RY4,
TSPAN9, NRF1, BAAT, HLCS, HSPB8, CEACAM3, CREBZF, UNKL, ESR1, IRF4, DNAJB4, IL7R, PDLIM5, DBF4B, TGM2, SLC12A4, TRPM4, NPC1, CHKB, SPIDR, POM121, ZNF37BP, EYA3, CEP41

Decreased expression (98):
ADCY6, ALG12, ALKBH4, ANKRD36, ANKZF1, ASPSCR1, ATAD5, C1orf105, C1orf35, CA9, CACNA2D1, CCNE1, CCNE2, CDT1, CFAP44, CISH, COBL, CORO2A, CSF1R, CTSK, CYP1A1, CYP2R1, DCLRE1B, DIO3, DTL,
DTX2, DYNC2I1, E2F8, EEF2KMT, EFNA3, ENTPD5, FAM131B, FARP2, FBRS, FHOD1, FKBP10, GNA15, H1-6, IFI6, IL32, IRF1, JHY, KIFC3, KLRG1, KRT8P12, LMO7, LSM14B, MC1R, MCM10, MEGF6,
MINDY3, MXD3, NRTN, NSUN6, NUDT2, OR7E47P, OSBP2, PALM, PDLIM2, PICK1, POMT2, PRR15L, PWAR5, PYCARD, RAC3, RHPN1-AS1, RIBC2, SCAI, SGK2, SLC2A9, SLC5A2, SLC7A9, SLITRK5, SMPDL3B, SOX12,
SRGAP2, STARD5, SYNE3, TLX3, TMSB15A, TMUB2, TNFRSF8, TNRC6B, TNS2, TRAF2, TRAPPC14, TRIM9, TUBA3C, VN1R1, WDR4, WNT16, XRCC3, ZBED8, ZNF484, ZNF552, ZNF711, ZNF76, ZNF862

Gene set: tanespimycin-5958
